# BRD-K00603606_-666_A375_6.0_h_10.0_um

Organism: Homo sapiens
Source: Harmonizome dataset LINCS L1000 CMAP Signatures of Differentially Expressed Genes for Small Molecules
Set type: small molecule perturbation
Association: gene-small molecule associations by differential expression of gene following small molecule perturbation
Measurement: gene expression by L1000 assay

Increased expression (42):
1060P11.3, ARG2, ASNS, ATP2B1, CCL5, CCND2, CFB, CPB1, CPE, CTSH, CX3CL1, DIPK1A, DLK1, FBXL7, FILIP1L, GALNT3, GJA1, GNLY, GP2, HLA-DQA1, HS2ST1, IRF9, KLK5, KRT23, LCN2,
MAN2A1, MMP7, MMP9, MT1F, OSBPL10, P4HTM, PCP4, PEG3, PPP1R3C, QPCT, RGCC, RNASE1, S100P, SPOCK2, SUCO, WT1, ZFPM2

Decreased expression (38):
SRSF6 RPL38 HNRNPL PLPBP LPL PLCB3 GPM6B IQGAP1 PPDPF FABP7 GAS1 TUBB2A SET MAGEA6 TTC3 RRAGD UBE2S BDH2 PLAC8 TKT ADD3 MAGEA3 FAR2 CCND1 GPX4
FSCN1 GADD45B S100A7 MXI1 GALNT2 NRN1 HOXB7 PLIN3 METRN MAGEA12 TUBB2B SERPINE2 FOLR1
